Organism: Homo sapiens
Source: Enrichr library RNAseq Automatic GEO Signatures Human
Set type: genes differentially expressed between conditions of a GEO RNA-seq study

Up-regulated or higher (250):
ADAM15, GPR137B, MFGE8, GGT7, HMGCS1, CCDC80, NR1D1, NCAN, SELENON, MT-CO2, TPM2, FTH1, PON2, SERF2, SNRNP70, CADM4, PPP1R14B, LAMP1, DLL3, GPM6B, MTRNR2L1, TRO, EGFR, HSBP1, NSUN5P1,
RAB31, APP, TTYH1, TBKBP1, FKBP10, ATPAF1, KCTD13, MATCAP1, PLCG2, TOMM34, TMBIM6, ATP6AP1, MTND1P23, CHRDL1, TMEM106C, FAM156A, FXYD6, SLC25A23, BSG, DNER, ITM2C, HEXA, MTRNR2L6, PEA15, PSAP,
DDX41, CSKMT, PLTP, CTSF, OS9, PODXL2, KLF10, TMEM132A, GNAS, MTRNR2L12, H4C15, AHSA2P, GADD45B, NDRG2, SLC44A2, SEC61A1, ABCA2, FNDC4, TMEM145, NGRN, SCN4B, PPP2R1A, SPRY2, NPTXR, PLD3,
MAN2C1, BAIAP3, SLC1A3, PTN, KLF6, CTSD, SEZ6, DDR1, MLC1, PRCP, APBB3, ASAH1, AP000769.1, PLCXD1, MMP2, SIAE, GPM6A, TSPAN3, CCNL2, CDK10, SLC25A39, CD276, SCARB2, RRP7BP, SEZ6L,
PABPC1, DAP, GPAA1, RCN2, GUK1, PPT1, MMP24, POMGNT1, PAM, ARC, KAT2A, GAA, IDS, EVL, LENG8, LRRC8A, FTL, P4HTM, PABPC1L, TNPO2, CST3, PTCH2, KIFC2, GABBR1, EBF4,
ABCA3, ATP13A1, BCAN, RPSA, PDIA6, PER2, BMP1, TPP1, MT-ND3, P4HB, HDC, MXRA7, HLA-A, TXNIP, MT-ND5, NOMO1, DBI, CCN1, MAN2B1, SCARA3, LRP4, RBM6, CD99, SLIT1, SH3BGRL,
CPXM1, GUSB, CPE, CD99L2, PDZD4, APLP1, HYOU1, NRBP2, DKK3, MT-ND1, SAMD4B, SLC6A11, NUCB1, ARHGAP33, IL13RA1, IGFBP2, BAALC, WSB1, HTRA1, STAG3L5P, CANX, QTRT1, ATAT1, SCUBE2, THRA,
STMN3, MT-ND2, IER2, KCNQ2, FOS, IGSF8, ABHD4, ITGA7, MTCO1P12, PIGT, SPARC, COL20A1, CDK5RAP3, MAN2A2, DDOST, CLK2, S100B, COMT, FGFBP3, TTLL3, METRN, LRCH4, CUX1, TSPAN7, ITGB5,
NSMF, PLEKHB1, PCED1A, COLGALT2, ATP1A2, GPC2, P3H4, SPARCL1, GLB1L2, RP11-777B9.5, DUSP6, GOLGA8B, KLF11, ULK3, ATP6AP2, SNHG32, CACNG7, GOLGA8A, MT-ND4, CDH24, GDI1, ASTN1, MT-CO1, MTRNR2L8, CA14,
MT-CYB, SEZ6L2, C8orf33, ACADVL, EGR1, SH3GLB2, EMC10, MST1, CD81, PLOD1, CLK1, GOLM1, SEPTIN2, FKBP9, CDHR1, TIMP2, GNPTG, SBF1, MEST, CLU, ACAP3, CTSB, LLGL1, APLP2, B2M

Down-regulated or lower (250):
PJA1, PMP2, KIF5C, CLTA, NPM1, MAGEF1, UBC, TUBB, CHLSN, NAMPT, PLP2, MYH9, ANP32A, NUCLEOLIN, RPS14, CCT3, TUBA1B, CTNNB1, SLC25A5, RBM12, HS3ST3B1, RPS7, ERBIN, GAP43, SLC35A4,
TCAF1, CFL2, CHD4, TRIM24, TUBB6, FAM181B, SSR3, HNRNPUL2, DCLK1, RPL23A, MAP1A, GOLPH3, CD24, GPRC5B, MMADHC, DDX6, UBE3C, SLC38A2, MAP7D1, SH3PXD2B, EHD2, MAPK4, SOX4, CLIC1, EEPD1,
CMTM6, G3BP2, HSPA8, GRB2, TUBA1A, DIRAS1, ICMT, PFN1, LMNB1, PPP4R2, JPT2, ANP32B, FARSA, MAP1B, UBQLN2, PSMC3, TKT, RPS4X, HS6ST1, LGALS3, RPL7, RPL14, SUMO1, RPL11, EIF4EBP2,
USP9X, AP1S2, BAZ1B, WDR3, RSL1D1, UBE2L3, ABHD2, CDV3, TOMM70, ARPC5, YWHAG, KEAP1, SLC16A1, FABP7, HDAC2, TSKU, LDHA, ATP5PO, PPP2CA, EID1, RP2, MYO5B, GABRQ, PPP1CA, FUT8,
PLPP3, PIK3R1, WDR82, FLRT3, ATP5F1A, RPL17, LITAF, PCNA, BZW2, IFI16, CCT7, HNRNPK, CACYBP, RNF145, RBM15B, SYPL1, SACS, SRSF3, CDC5L, RPL34, HIF1A, ITGA6, SINHCAF, CD44, TCEAL9,
LONRF1, SMS, ARCN1, H2AZ1, VCP, KPNA2, RAN, SET, RAB1A, DUSP3, TNFRSF1A, GNAI3, AKAP12, RPL26, CNP, VCAM1, PAIP1, FZD5, TUBB2B, PJA2, CENPF, RTRAF, ZNF260, CLTC, DYNLL1,
FOXO3, ACSL3, RAD21, EFNB2, ADAM10, EPHA3, CTDSP2, RPL23AP42, PDP1, RDX, KLHL9, SMC4, KAT7, ADGRL3, SOX21, NDUFA6, AKIRIN1, CASP3, CKAP4, PSMD8, PSMA4, NXPH1, EIF5, CRKL, YWHAB,
EIF2S2, CRK, NUDT4, LRRC59, MAGED1, PNMA8A, PSMD14, SHISA5, ATP5MC2, LRRC8D, RPL7L1, SLC2A1, PSMA7, ATXN7L3B, SYT11, DDX1, FAM32A, RTL6, TOP2B, ZNF770, APCDD1, ANXA2, MRFAP1, TPX2, CCT4,
ARF6, MAN1C1, SMARCA1, AASDHPPT, ZNF24, PUM2, GRIK3, ITPKC, DCAF7, WWTR1, RPS6, LZTS1, ADNP, GDI2, RLIM, CUL1, CDC42, PPP2R2A, CAMK2N1, METAP2, KIAA1143, GLUL, ATP2B1, CYP51A1, SMARCA5,
SQLE, POLR2D, NETO2, SNX12, SEC61G, TNFRSF21, EIF3E, HNRNPAB, GAPDH, DTD1, TUBB3, SMIM15, GAS7, SND1, ACTR3, RPS3, RPL7A, USP1, PPP1CC, IQGAP1, TOP2A, NCKAP1, PTMA, MAPK6, PPIG

Set: Novel Targeting Metabolism Glioblastoma GSE107601 3
Study: GSE107601
